Organism: Homo sapiens
Source: Harmonizome dataset LINCS L1000 CMAP Signatures of Differentially Expressed Genes for Small Molecules
Set type: small molecule perturbation
Association: gene-small molecule associations by differential expression of gene following small molecule perturbation
Measurement: gene expression by L1000 assay

Increased expression (92):
1060P11.3 ACLY AKR1C3 ANKRD10 ANPEP AQP1 ASPN C1QTNF3 CADM1 CBX1 CD24 CLDN10 COL11A1 COL1A1 COL4A2 COMP CRELD2 CRIP1 CTSZ DAPK1 ECHDC3 EID1 FABP5 FARP1 FBN1
FHL1 FLRT3 GPX3 GSTP1 H2BC12 HOXB5 HOXB6 IFI44 IFI44L IFI6 IFIT1 IGFBP5 ISG15 KCNJ16 KLK5 LAMP3 MDFIC MFAP5 MGST3 MSN MT1E MT1G NAT8 NDUFA13 NID2
NLRP2 PAX8 PCK1 PECAM1 PEG10 PLAU PLPBP PLVAP POLR2I POSTN PSENEN PTP4A3 RARRES1 RBP1 RCBTB2 RFTN1 RGS10 RGS5 RHOQ RPA3 RSAD2 SFRP4 SGCE SLC17A3 SLC25A1
SNX11 SPINK2 SPINT2 SULF1 TCF4 THBS2 TNS1 TSC22D3 TSPAN1 TSPAN7 TUBB2B TUSC3 UCHL1 ZNF264 ZNF532 ZNF586 ZSCAN18

Decreased expression (117):
- IGLV2-23 (immunoglobulin lambda variable 2-23)
- PARP2 (poly(ADP-ribose) polymerase 2)
- IGKC (immunoglobulin kappa constant)
- PSD3 (pleckstrin and Sec7 domain containing 3)
- SPRY2 (sprouty RTK signaling antagonist 2)
- DNAJB1 (DnaJ heat shock protein family (Hsp40) member B1)
- SLC2A3 (solute carrier family 2 member 3)
- USP7 (ubiquitin specific peptidase 7)
- LDLR (low density lipoprotein receptor)
- CDC20 (cell division cycle 20)
- PLK1 (polo like kinase 1)
- ENAH (ENAH actin regulator)
- PNN (pinin, desmosome associated protein)
- IGF1R (insulin like growth factor 1 receptor)
- HSPA8 (heat shock protein family A (Hsp70) member 8)
- TLR4 (toll like receptor 4)
- PTGDS (prostaglandin D2 synthase)
- POU2AF1 (POU class 2 homeobox associating factor 1)
- SLC11A2 (solute carrier family 11 member 2)
- TCN1 (transcobalamin 1)
- NRN1 (neuritin 1)
- UBAP2L (ubiquitin associated protein 2 like)
- CXCL8 (C-X-C motif chemokine ligand 8)
- TMEM45A (transmembrane protein 45A)
- RPL37A (ribosomal protein L37a)
- TSKU (tsukushi, small leucine rich proteoglycan)
- TFRC (transferrin receptor)
- KCNK1 (potassium two pore domain channel subfamily K member 1)
- PITX1 (paired like homeodomain 1)
- YBX3 (Y-box binding protein 3)
- MAP3K4 (mitogen-activated protein kinase kinase kinase 4)
- IGHM (immunoglobulin heavy constant mu)
- UAP1 (UDP-N-acetylglucosamine pyrophosphorylase 1)
- DUSP5 (dual specificity phosphatase 5)
- HSD17B11 (hydroxysteroid 17-beta dehydrogenase 11)
- JCHAIN (joining chain of multimeric IgA and IgM)
- NUP98 (nucleoporin 98 and 96 precursor)
- IGKV1-5 (immunoglobulin kappa variable 1-5)
- TSC22D2 (TSC22 domain family member 2)
- STK17A (serine/threonine kinase 17a)
- ATP1B1 (ATPase Na+/K+ transporting subunit beta 1)
- SLC7A5 (solute carrier family 7 member 5)
- CEBPB (CCAAT enhancer binding protein beta)
- WEE1 (WEE1 G2 checkpoint kinase)
- MYC (MYC proto-oncogene, bHLH transcription factor)
- IL20RA (interleukin 20 receptor subunit alpha)
- CTSH (cathepsin H)
- GRWD1 (glutamate rich WD repeat containing 1)
- PTX3 (pentraxin 3)
- VEGFA (vascular endothelial growth factor A)
- ACTN1 (actinin alpha 1)
- PDGFA (platelet derived growth factor subunit A)
- TSEN2 (tRNA splicing endonuclease subunit 2)
- JMJD6 (jumonji domain containing 6, arginine demethylase and lysine hydroxylase)
- S100P (S100 calcium binding protein P)
- RAP2B (RAP2B, member of RAS oncogene family)
- CNPY3 (canopy FGF signaling regulator 3)
- GDF15 (growth differentiation factor 15)
- LTF (lactotransferrin)
- XBP1 (X-box binding protein 1)
- PLBD1 (phospholipase B domain containing 1)
- GPRC5A (G protein-coupled receptor class C group 5 member A)
- CHORDC1 (cysteine and histidine rich domain containing 1)
- PLK2 (polo like kinase 2)
- DNAJA1 (DnaJ heat shock protein family (Hsp40) member A1)
- MMP9 (matrix metallopeptidase 9)
- DLK1 (delta like non-canonical Notch ligand 1)
- IGLJ3 (immunoglobulin lambda joining 3)
- CKAP4 (cytoskeleton associated protein 4)
- DKK1 (dickkopf Wnt signaling pathway inhibitor 1)
- TGFBI (transforming growth factor beta induced)
- LYZ (lysozyme)
- ADORA2B (adenosine A2b receptor)
- SPON2 (spondin 2)
- NFKBIA (NFKB inhibitor alpha)
- CHD7 (chromodomain helicase DNA binding protein 7)
- NACA (nascent polypeptide associated complex subunit alpha)
- CCNA2 (cyclin A2)
- MED21 (mediator complex subunit 21)
- S100A8 (S100 calcium binding protein A8)
- BMP4 (bone morphogenetic protein 4)
- TENT5C (terminal nucleotidyltransferase 5C)
- PRR7 (proline rich 7, synaptic)
- S100A12 (S100 calcium binding protein A12)
- HAS2 (hyaluronan synthase 2)
- RAPGEF2 (Rap guanine nucleotide exchange factor 2)
- THUMPD1 (THUMP domain 1 NAT10 acetyltransferase adaptor)
- IGL (immunoglobulin lambda locus)
- AMIGO2 (adhesion molecule with Ig like domain 2)
- DDIT4 (DNA damage inducible transcript 4)
- ZMYND8 (zinc finger MYND-type containing 8)
- TSPAN8 (tetraspanin 8)
- CDC25A (cell division cycle 25A)
- SERPINB5 (serpin family B member 5)
- HRH1 (histamine receptor H1)
- MAFF (MAF bZIP transcription factor F)
- REXO2 (RNA exonuclease 2)
- EREG (epiregulin)
- AQP3 (aquaporin 3 (Gill blood group))
- ENC1 (ectodermal-neural cortex 1)
- RND3 (Rho family GTPase 3)
- CEACAM5 (CEA cell adhesion molecule 5)
- CD55 (CD55 molecule (Cromer blood group))
- NUDT4 (nudix hydrolase 4)
- EIF4A1 (eukaryotic translation initiation factor 4A1)
- DUSP6 (dual specificity phosphatase 6)
- EFNA4 (ephrin A4)
- NAMPT (nicotinamide phosphoribosyltransferase)
- MAP2K3 (mitogen-activated protein kinase kinase 3)
- PTGS2 (prostaglandin-endoperoxide synthase 2)
- PLAUR (plasminogen activator, urokinase receptor)
- NUP62 (nucleoporin 62)
- CXCL1 (C-X-C motif chemokine ligand 1)
- IFRD1 (interferon related developmental regulator 1)
- SERPINA1 (serpin family A member 1)
- RHOBTB3 (Rho related BTB domain containing 3)
- CDKN1A (cyclin dependent kinase inhibitor 1A)

Gene list: BRD-A13122391_16-HYDROXYTRIPTOLIDE_LOVO_6.0_h_0.08_um
